# 24hr bucetin

Organism: Rattus norvegicus
Source: Enrichr library TG GATES 2020
Set type: genes differentially expressed in rat or human cells and tissues after a compound
Resource: https://toxico.nibiohn.go.jp/english/

Genes (1158):
Vsig10, Aurkb, Olr59, Ephb6, Creld1, Smoc1, Iqgap1, Pomgnt1, Dbi, Mbtd1, Kif26b, Mlec, Ctps1, Abcc8, Rrm1, Cavin3, Ppcs, Cetn2, Trmt6, Slc25a24, Rbm34, Cenpv, Arpc4, Rin2, Slc1a4,
Raph1, Kctd5, Pole, Syncrip, Fpgs, Ugp2, Xpnpep3, Plk1, Abce1, Rdh11, Fmo4, Gpatch11, Slc43a2, Stat2, Plekhb1, Plxna2, Rad17, Gask1b, Psmc3, Lgals3bp, Asf1a, Mx2, C1rl, Ccdc80, Rad1,
Rangrf, Lgsn, Azin2, Prelid3b, Ptprm, Psme4, Cdkn3, Sash1, Jam2, Xpnpep2, C1S1, Abcg5, Krt18, Riox1, Ruvbl1, Wfdc21, Utp6, Creb3, Rab6a, Shisa3, Cep104, Pkib, H6pd, Slc25a48, Adss1,
Nuf2, Fmo1, Gmps, Fam149a, Ftsj3, Eef1akmt2, Sh2d4a, Wdr43, Prc1, H2bc21, Slfn2, Mindy3, Pklr, Ms4a6a, Ccl3, Cmtm6, Msn, Dnajb9, Mgst2, Asap2, Coro1a, Prlr, Pinx1, Prps1, Esco2,
Sash3, Jmjd6, Sc5d, Thrsp, Psmc5, Col5a2, Golt1a, Nupr1, Knstrn, Hspb8, Tut1, Fer1l5, Smim24, Apex1, Eif2s2, Fyn, Uba7, Mcpt1, Gsta3, Aatf, Prickle2, Edil3, Top2a, Daam1, Rrp12,
Yipf1, Fasn, Dapk2, Psmd12, Tstd3, Tk1, Mphosph10, Kif20a, Aldh1l1, Fdft1, Atosa, Bcs1l, Ccnb2, LOC102550246, Lcp1, Adamts9, Rrs1, Atrn, Colec12, Cyba, Rnf141, Dhrs7, Gpld1, Mnd1, Hnrnpll,
Ca14, Fam98a, Capg, Osgin1, CGCT, Ptprj, Spon2, Preb, Rtp3, Kcmf1, Prxl2a, Marcks, Slc43a1, Onecut1, Polr3k, Dnajb1, Id2, Imp3, Asns, Yeats4, Rexo2, Map4k4, Slc48a1, Gabarapl1, Il18bp,
Pabpc4, Epb42, Bend3, Tlr8, Lgalsl, Yrdc, Pisd, Cxxc1, Dpysl2, Csf1r, Cct6a, Prune2, Gulo, Atp2a2, Psma5, Tnfsf13, Nmd3, Pdgfrb, Tbc1d31, Spag5, Fcgr3a, Dus4l, Dcun1d2, Pcp4l1, Tnfrsf9,
Ano6, Serpina6, Rfc4, Zfp593, Depdc1, Smpd3, Cd83, Klf6, Rgs10, Ubqln2, Mx1, Glipr1, Shcbp1, Aldh5a1, Arrdc4, Lrrc40, Nup43, Prmt5, Bub1, Trabd, Eif4b, Kif23, Ppfibp2, Kifc1, Btg2,
Ccnl2, Ptprf, Wdr12, Apobec1, Rnf125, Zfp420, Cacybp, Nox4, Abcg2, Pdf, Nudt4, H1f0, Pld4, Apmap, Gbp7, Col14a1, Chka, Ackr4, Mms22l, Hmgn2, Ccdc86, Sec11c, Snx15, Nol12, Cdc50b,
Eaf1, Slc39a4, Tars3, Sult1c3, Rab38, Spc24, Mturn, Nrg1, S100a10, Tsr1, Wdr75, Rmp24, Sdad1, Timm9, Psmc6, Nusap1, Fgr, Slc2a5, Unkl, Slfn5, Fermt3, Mphosph8, Csrp1, Hpse, Cux2,
Ipo11, Ip6k2, Trim24, Anxa2, Pafah1b3, Cfap298, Bop1, Mcf2l, Taf4b, Mrpl47, Ube2c, Pacsin2, Dhrs1, Ethe1, Rpa1, Serinc5, Ppil3, Zfp764l1, Stbd1, Aldh1a1, Clcn5, Inhba, Prpf4b, Bud23, Ska1,
Ccl6, Lgals9, Atad3a, Tns2, Slc9a9, Il18, Cemip, Sgf29, Trim47, LOC102546432, Myh10, Alad, Ccnf, Sars1, Nsdhl, Aurka, Npl, Sh3bgrl, Pak1ip1, Xpot, Txnrd1, Ptrh2, Txnl1, Abcb9, Clock,
Ddx31, Tcp1, Usp14, Rpf2, Stk17b, Smtn, Utp25, Ube2k, BCL2A1A, Gas5, Slc7a11, Cpap, Bnip3, Ttc28, Gstm7, Tnpo1, Clybl, Kti12, Fra10ac1, Aco2, Igf2bp3, Mthfr, Gss, Aspm, Ifi27l2a,
Casp1, Naa10, Phgdh, Pus1, Nup58, Utp3, Pdxp, Rassf4, Avpr1a, Nampt, Sik3, Gna14, Klhdc8a, Zfp703, H2ax, TRIM34B, Smtnl2, Ldhd, Slc22a30, Cabcoco1, Irf7, Adrm1, Lgals2, Abcb1a, Pdcd4,
Slc25a23, Cmya5, Srpk1, P2rx7, Slc6a9, Nop14, Tubb6, Lap3, Rrp1b, Stk40, Htatip2, Spc25, Rrp15, Plce1, Rac2, Il7r, St13, Klf4, Slc22a5, CRXOS, Abca8a, Haus4, Nqo1, Aldh1b1, RT1-S3,
Gldc, Por, IGHM, Tmsb4x, Thnsl2, Reln, Esf1, Selenop, Ca5b, Dlgap5, Slc26a1, Chic1, Lsg1, Gzma, Hlcs, Nolc1, Serpinh1, Faap20, Tubb5, Cdca2, Nop16, Dnajc12, Vwa8, Creg1, Cct5,
Kiaa0040, Nr3c1, Wdr74, Nr1d2, Slc8a1, Dut, Ccnb1, Pgpep1, Cyfip2, Cep95, Zrsr2-ps1, Ppid, Loxl2, Hspa1a, Cct8, Ipo7, Tom1l3, Trmt61a, Tgm2, R3hdm2, Gemin4, Camk2d, Nol8, Esm1, Mrpl49,
Tyms, Cdca7, Usp10, U2af1, Hamp, Prmt3, Lpin2, Abhd4, Cstf3, Pprc1, Siae, Arhgef37, Reep6, Nop58, Tifa, Aif1, Aqp8, Zeb2, Josd1, Nmb, Dio1, Pspc1, Hmgcs1, Emp1, Echdc1,
Zfp639, St8sia3, Fads2, Syf2, Meox2, Gtf2h1, Pcf11, Nup85, Flna, Rarres1, Btg1, Jagn1, Resp18, Pnpla3, Apol7a, Mafg, Cpt2, Tmem50b, LOC102553917, Mapk14, Dctd, Arhgap18, Gclc, P2ry14, Adamts7,
Psmd2, Sumf1, Znhit3, Cebpz, LOC100912449, Rprm, Ak6, Racgap1, Psma7, Sqstm1, Slc3a2, Kat2a, Dap, Mettl13, Ggta1, Mknk2, Slc10a2, Coq8a, Armc9, Slc2a9, Lin7a, C2h4orf46, Mix23, Akr1c3, Sack1d,
Leprot, Ecpas, Cyp1a1, Bysl, Atp13a5, Fgf21, Birc5, Ly6e, Vim, Tcf19, Cct2, Bmf, Anxa7, Abi3bp, Dpy19l3, Lrrfip1, Mcm7, Atp6v1g1, Rnf169, Lrp2, Sema4a, Hacl1, Kctd6, Pelo, Pttg1,
Mrps2, Il2rg, Cflar, Lrp5, Rtn4rl2, Acsl3, Cenpl, Sgpl1, Lcp2, Ifit3, Cdc20, Hes6, Slc45a3, Ssr1, Enpp3, Prss32, Scrn1, Rab31, Ect2, Anxa3, Spsb1, Snrpa, Napsa, Srxn1, Cited2,
Rcc2, Slco1a6, Cyb561a3, Cyp3a9, Klhl22, Gsr, Gtpbp4, Acaca, Mt2, Clcn3, Nadk2, Acacb, Ccdc51, Anpep, Extl1, Zwilch, Plpp3, Pmvk, Gclm, Ppan, Cxcl1, Nop2, Utp4, Eci1, Pfdn2,
Edem2, Arl6ip1, Veph1, Pno1, Pnkd, Ap1s2, Hsp90ab1, Eef1e1, Plau, Arhgap11a, Carhsp1, RT1-T24-4, Lancl1, Gmfb, Hikeshi, Eif2s1, Cav2, Fgf1, Slc20a1, Rfc3, Serpinb6a, Fstl1, Stip1, Tsen2, Apbb3,
Iqgap3, Trim59, Lgals1, Gucy1b2, Pbk, Pter, Nr1i3, Tm2d3, Psmb9, Nectin2, Sapcd2, Tom1l2, Zfp958l1, Slc17a3, Arhgef19, Rars1, Pla2g4a, Ghitm, Cyp17a1, Krt87, Slc46a1, Sec61b, Bbs2, Nop56, Acsl5,
Gdf15, Ccl4, Rrp8, Snx10, Klf2, Gfra1, Mdp1, Trub1, Abtb3, Sod3, Grpel2, Gbp2, Ezh2, Wwc3, Hibch, Cby1, Ccno, Rcbtb2, Bcat2, Utp20, Hmmr, Atp11a, Ca2, Gnl3, Abcc3,
Mtap, Ppat, Psmc2, Ufd1, Tmem33, Pi4k2b, Prkcb, Dhx30, Cenpf, Tbc1d15, Psmb8, Tyw1, Gnb5, Hgh1, Pdk4, Steap3, Ociad2, Tefm, Chordc1, Mical2, Sez6, Reps2, Gatm, Hspb1, Ubfd1,
Ackr3, Trim5, Ripply1, Mki67, Nucb2, Stac3, Afg3l2, Hltf, Cyp2c22, Bbox1, Psmd14, Slfn3, Psmc1, Prmt7, Gch1, Chd1l, Hacd2, Cryl1, Ncbp1, Ncapg2, Trib3, Acat2, Riox2, Msra, Zpr1,
Nfx1, Ttk, Ssx2ip, Mbp, E2f6, Ca3, Net1, Crip1, Atxn7l1, Mcrip2, Cptp, Spsb4, Zfand2a, GM4961, Timcc, Brix1, Rhbdf1, Aox1, Polr3g, Rfx7, Nim1k, Espl1, Hao2, Slc25a37, Cyp4f6,
Prim1, Iars1, Sirt4, Cnot6l, Myadm, Wdr3, Etnk2, Hpf1, Mrps18b, Zfyve21, Serpine2, Smg5, Col1a2, Dph5, Aimp2, Ube2l6, Ckb, Hoga1, Ech1, Farsa, Stat1, Npas2, Hes1, Adpgk, KIS2,
Rb1, Nle1, Cyp2a2, Svbp, Igsf10, Timm29, Cyp2j3, Dhx58, Entpd5, Bag3, Rig1, Sowahc, Fbxo21, Traf3, Polr3d, Lrrfip2, LOC100910973, Crem, Myl9, Ptpn21, Trmt10c, Ireb2, Noc2l, Arpp19, Tmem62,
Omd, Ephx1, 2610008E11Rikl, Cgref1, Phldb2, Ttc27, Zfand5, Sh3bgrl3, Mdm2, Sub1, Exosc5, Epb41, Hirip3, Mboat1, Rbpj, Akr1b7, Mdn1, Rbmxl1, Atf5, Keap1, Polr1f, Ly86, Plcl1, Ciapin1, Eif3g,
Idi1, Gpatch4, Gjb2, Prcp, Abcc4, Psmd5, EIF3J1, Cyyr1, Adam6, Cdca5l1, LOC102552343, Adam11, Tstd1, Sectm1b, Yars1, Spic, Ahctf1, Fam89a, Homer1, Ahsa1, Fads1, Cyp1a2, Wnk1, Slc13a4, LOC102549726,
Il1rn, Plcxd2, Chpf2, Usp18, Pls1, C1qa, Fam32a, Dctpp1, Odc1, Glcci1, Ccng2, Maff, Stat5b, Afp, Ypel3, Olfml1, Psmd1, LOC102546572, Ska3, Aimp1, Cd47, Cela1, Hsph1, Fabp5, Nars1,
C12h12orf43, Pld1, Plscr1, Tma16, Pla2g6, G0s2, Ddx21, Phf6, Otud6b, Ruvbl2, Chac2, Impdh2, Clip2, Cdkn2d, Cimap1b, Impact, Acot4, Ipo5, Josd2, Pus3, Srsf4, Nrep, Ddx27, Tbl1xr1, Acly,
Rpa3, Igtp, Atp2b2, Ddah1, Cinp, Ppp1r14a, Ghrl, Akap1, Itgb2, Foxp1, Acsm2, Top1, Pa2g4, Flvcr2, Cd82, Arhgap6, Dixdc1, Stn1, Cct4, Pgrmc2, Nup93, Tfec, Plaa, Nap1l1, Bag2,
Tmbim7, Ccna2, Polr1c, Wdr46, Eif4ebp1, Nucleolin, Pcp4, Smc2, Parpbp, St8sia1, Cks2, Tfe3, Mtmr7, C5ar1, Cdkn2c, Ptprc, Wipf1, Cd200r1, Ddx42, Serpina7, Pgam5, Taf1d, Nat8, Psmd7, GM50478,
Ift81, Nsfl1c, Farsb, AMD2, Vcp, Naa15, Cacna1e, Dapk1, Acss2, Mapre3, Tsc22d1, Cep76, Elovl5, Smim26, Slc6a6, Coro6, Mak16, Lrat, Itgb3bp, Lsr, Eif2b3, Glyat, Ggcx, Islr, Timm8a1,
Fastkd5, Rtn4, Bcl6b, Polr1e, Ugdh, Fbxl5, Kif22, Psat1, Hck, Cenpw, Eif1a, Mbnl2, Insig1, Zfhx4, Nploc4, Ltv1, Mrm3, Tcn2, Zfp219, Eepd1, Spink1, Apon, Gde1, Atp5if1, Gale,
Timm17a, Znrd2, Slco2a1, Mab21l3, Exosc8, Cd5l, Desi1, Ncaph2, Adgre1, Col6a3, Rbp1, Ddx18, Cyp51, Polr1b, Slc1a2, Slc46a3, Ca1, Ctf1, Spryd7, Lgals8, Pnpla8, Nxt1, Spa17, Psmd6, Fga,
Pard3, Tmem252, B3gnt2, Aspa, Slc22a8, Dcaf8, Tspan6, Atf4, Pycard, Rab40b, Grk5, Cltb, Tmem176a, Kif11, Pde4dip, Nsun2, Trim37, Evi2b, Znhit6, Zfp598, Psmd4, Xpo5, Setd4, Pygl, Trib1,
Pmepa1, Mybbp1a, Prkaca, Fxyd6, Sdr42e1, Gpat4, Pla2g12a, Selenbp1, Tuba4a, Rnf20, Gstm4, Klhl21, Zdhhc7, Blvra, Mars1, Rbl1, Ehhadh, Irs3, Mgat4b, Isg15, Ndst1, Glrx2, Paqr7, Urad, Gpsm2,
Cdk2ap2, Thnsl1, Ubxn2a, Hsdl2, Ankrd37, Slc39a10, S100a6, Sdsl, Chmp4c, Umps, Lysmd2, Ncoa7, Thop1, Ipo4, Tap1, Zwint, Psmc4, Hdgf, Nifk, Ca8, Mims2, Dram1, Utp14a, Scd, Rdh5,
Nup35, Clcn6, Mad2l1, Ubr4, Cth, Zfp367, Topbp1, Rab5if, Gpr108, Pea15, Anp32a, Bub1b, Lratd2, Mgmt, Tmem140, Gpx2, L3mbtl2, Akr7a3, Rfwd3, Ndufaf4, Sema6a, Tent5a, Sult1c2a, Lcmt1, LOC684841,
Cdk1, Cdca3, Psmd3, Sox4, Hmgcr, Aen, Slc29a1, Heatr1, Ube4b, Pclaf, Gadd45a, Tspan13, Tmem41a, Dnm1l, Tacc3, Slc35e3, Ankrd24, Nif3l1, Txlna, Cct3, Flii, Sema3c, Cyp7a1, Ddx28, Birc2,
Gar1, Cct7, Itga6, Tbl3, Tnfaip8l1, Fmo5, Rnf144a, Cyp8b1
